Organism: Homo sapiens
Source: Harmonizome dataset NIBR DRUG-seq U2OS MoA Box Gene Expression Profiles
Set type: drug perturbation
Association: gene-drug perturbation associations by differential expression of gene following drug perturbation
Measurement: gene expression by RNA-seq

Increased expression (37):
APRT LSM7 RPLP2 LGALS1 KRT81 TRMT112 RPS5 GNAS RPS4X LMNA FAU PHPT1 TNNI3 RPL18A MYL2 GAPDH CCT7 SNRPD2 ROMO1 UBC C19orf33 RPS21 SSR4 RPL41 TAGLN
KRT18 JPT1 GPS1 FSD1L CSNK2B RPL18 RPS15 PSMB6 PSMB3 UQCC3 NDUFA11 UQCR11

Decreased expression (4):
- DHRS2 (dehydrogenase/reductase 2)
- DCUN1D2 (defective in cullin neddylation 1 domain containing 2)
- XAGE5 (X antigen family member 5)
- EIF1 (eukaryotic translation initiation factor 1)

Gene set: BE-07-XF09_0.1uM
Dose=0.1uM, Neurotensin(8-13), Neurotensin Agonists targeting SORT1, NTSR2 (Novartis, 5311318)
Link: https://pubchem.ncbi.nlm.nih.gov/compound/5311318
